Gene list: GSE169571 0 V 2 DEXAMETHASONE MOUSE
Species: Mus musculus
Database: Enrichr library RummaGEO DrugPerturbations 2025
Study: GSE169571
Set type: genes differentially expressed after treatment with a drug or compound
Resource: https://rummageo.com/

Up-regulated or higher (1372):
Klf10, Tmem44, Csnk2a1, Tap2, Slc16a11, Phldb2, Ampd2, Nemp2, Cd300lb, Slitrk2, Il33, Slc35d1, Usp28, Gimap4, Ppp1r1c, Gramd4, Rab33b, Notum, Lysmd1, Pdzd2, Dgkd, Lcor, Vsir, Cdc25a, Pou4f1,
Calhm5, Rassf9, Tceanc2, Exoc3l2, Ppm1h, Gna15, ZNF324, Suz12, Eif4b, Zfp36l2, Tbx3, Yy1, Srp19, Ddx17, Psmb7, Nudt13, Zfp608, Ptgfr, Btf3l4, Ldlrap1, Zfp704, Trpm4, Chkb, Dusp4, Ngfr,
Sfxn3, Lpar6, Iws1, Itgb4, Adrb3, Tnfrsf11b, Vma22, Ap3m2, Rufy3, Casp7, Exosc3, Snapc3, Fam199x, Map3k12, Yes1, Ca14, Unc13a, Fitm2, Abcc5, Txndc12, Cep68, Nbeal1, Ubn2, Ndufb6, C1galt1c1,
Dusp10, Rassf10, Hs3st5, Taok1, Fcf1, Pcnp, Cdc42, Kctd20, Nudcd2, Fbxl20, Gata3, Slc16a13, Man1c1, Mix23, Arid3b, Ap3s2, Abca9, Tbc1d24, Repin1, Slc9b2, Lrrc2, Klhl8, Akap5, Cenpa, FCGR1A,
Gja5, Pfn2, Mycn, Afap1l1, Id4, Zbtb1, Arv1, Slc8b1, Rasl12, Htr4, Rigi, Mat2b, Myog, Tmed8, Ngrn, Txnl1, Srxn1, Ccdc170, Smug1, Slc30a1, Prrx1, Tnfsf10, Tbcel, Syncrip, Ift43,
Ddx19b, Cped1, Lrrc8d, Cys1, Nr5a2, Septin10, Snx33, Hdac6, Olfml1, Prrg4, Arih1, Hsdl1, Abhd4, Slc39a6, ZNF395, Snx30, Parp14, Cmpk2, Evi2a, Zfp207, Patz1, Ube2h, Nedd4, Efna1, Kansl3,
Hook2, Vegfa, Pdlim3, Alg10, Rem1, Meox2, Bhlhe40, Sat2, Ip6k1, Fam217b, Hoxb7, Ppp1r27, Notch3, Izumo4, Pik3ca, Wnt5a, Plekha2, Wnt9a, Rgl1, Chordc1, Sltm, Tlr2, Actr3, Rsf1, Kank2,
Caskin1, Plekhh3, Flcn, Baz1a, Clock, Vps26c, Kcnn3, S100a4, Pkn3, Trpm6, Cacfd1, Dnaaf9, Luc7l3, Icam2, Dnajc18, Fam171a2, Nr1d1, Tlnrd1, Nin, Mfsd12, Nxpe4, Slc10a3, Rubcn, Pdp1, Arhgap20,
Ift70b, Erg, Plxdc1, Cdan1, N4bp2, Phf1, Myct1, Myoz1, Gclc, Lin28a, Lcorl, Xiap, Eif4e2, Mecom, Cnot9, Vgll4, Sacs, Fat4, Pik3cb, Nr2f2, Dchs1, KIAA0408, Naa16, Bche, Arhgap29,
Aldh3a1, Wdr37, Plau, Dppa2, Tm4sf1, Gdpd3, Smim30, Ube3a, Ddit3, St8sia4, Apbb2, Rorc, Ccdc8, Sav1, Afap1l2, Med22, Loxl4, Rgcc, Myf5, Rgmb, Cldn5, Scara3, Ube2v2, Zranb2, Mmp13,
Atpsckmt, Mob4, Alox5, Pdgfb, Exd2, Cdc25b, Mturn, Slc6a6, Septin2, Hspbap1, Bcl2l12, Ier3ip1, Psmd12, Zbtb12, Acvr2b, Kcnj2, Dbp, Ffar2, Ralgds, Aplnr, Arhgef15, Six1, Sox18, Vps36, Gba2,
Ttbk2, Iffo1, Hcar2, Lrrc28, Sike1, Trib2, Samd8, Samtor, Cd200, Mpp1, Atp2c1, Cav1, Hook3, Rdh5, Ifit2, Marchf8, Pcdh1, Zbtb26, Zfp518b, Gtf3c4, Adcy4, Rfx5, Rin1, Jag1, Kirrel1,
Ushbp1, Bnip3l, Spaca6, Prox1, Mtmr11, Rps6kc1, Map3k11, Panx1, Tmem38b, Usp30, Bri3bp, Pard3, Ncapd2, Zfp641, Tedc2, Dcaf12, Mfsd6, Cbx3, Heca, Kazn, Bmpr2, Fam3a, Nup153, Adam33, Samd9l,
Col17a1, Mob3c, Il23a, Peli3, Bmp2k, B4galt5, Pla2g15, Mtdh, Epb41l4a, Khnyn, Impdh2, Zbtb38, Card10, Eif3j1, Vhl, Frg1, Trpc3, Tsc22d2, Pcsk4, Mmp11, Ube2q2, Rras2, Rnf213, Apoh, Pou3f1,
Cbr3, Tmod3, Fut4, Chd4, Chp2, Rnft1, Acox1, Trarg1, Pgpep1, Ddhd2, Cavin2, Sema6a, Dmd, Crem, Sv2b, Pwwp3a, Trim13, Atp8b2, Ebf4, Cul5, Fscn1, Cflar, Art5, Clcn5, Septin4,
Eaf1, Tulp3, Adora1, Dll4, Nuak1, Tbl2, Hmg20a, G0s2, Gpr4, Cdc27, Crk, Ntng2, C3ar1, Spata13, Pde10a, Ube2g1, Akap8l, Eny2, Hectd3, Usp45, Sf3b3, Xpo1, Flt3l, Slc25a36, Cry2,
Pcgf3, Cyp39a1, Wdr77, Rap2c, Myf6, Dhx32, Cass4, Tmem88, Ap4e1, Retreg3, Rap2a, Cyth4, Tspan2, Tslp, Cox19, Tmc8, Pfdn4, Tnfaip3, Ahr, Ptpre, Traf3ip3, Gipc3, Ythdf1, P2rx6, Lasp1,
Psmd11, Cavin4, Sertad3, Trim21, Cog6, Dcaf7, Sirt4, Pitpnm1, Tnfrsf18, Naa40, Gpalpp1, Plekha6, Fam111a, Ctdsp2, Esm1, Sp3, Rad23b, Ankrd23, Tmem128, Ifi30, Vwa1, Slc25a44, Arl5a, Rarg, Ifnar1,
Sp100, Msl1, Lrrc36, Tbc1d15, Cldn15, Pip5k1a, Ets2, Gnl3l, Fsd1l, Atg4b, Jam2, Cirsr, Iffo2, Prpf18, Dgkz, Crebl2, Gng11, Usp29, Sema6d, Ptpa, Podxl, Ap5m1, Amer1, Asph, Rsrc1,
Cdc42se1, Ntn5, Dpm2, Mllt3, Herc3, Skap1, Tmed9, Rhebl1, Glis2, Hic1, Txnip, KIAA1755, Impact, Ift20, Clcn3, Hcar1, Bet1l, Hinfp, Tmem144, Dnase2a, Ube2z, Eif2ak2, Fhl3, Lrrcc1, Foxd3,
Tal1, Flrt2, Armcx4, Abcg4, Pou2f2, Tec, Cnot6l, Snx32, Gdi1, Hid1, Colgalt2, Plekha1, Lrrc3b, Ric8a, Tmem71, Bcl3, Cldn1, Nol4l, Sirpa, Bbc3, Kdm5b, Actr2, Hp1bp3, Plcd3, Inka2,
Arid5a, Helb, Utp11, Lurap1, Rcor2, Nfkbie, Vangl2, Ccl25, Sox7, Emp3, Ephb4, Fli1, Clcf1, Prr7, Metrnl, Sele, Gng5, Vps13a, Tbc1d31, Socs6, Tmem129, Mab21l1, Nudt16l1, Pcdhgc5, Myod1,
Lrrn4cl, Qtgal, Dhrs7, Muc4, Ptch1, Lsmem2, Mrps31, Cables2, Tpst1, Psmc1, S1pr2, Frmd6, Myo6, Chp1, Mfsd11, Pi4kb, Myo9a, Fam13a, H3-3B, Hrk, Pik3ip1, Cav2, Spag5, Prkcg, Miga1,
Adprm, Tgfbr1, St6galnac5, Slc25a42, Marcksl1, Numb, Acot9, Epm2aip1, Cnot12, Yme1l1, Thap3, Ssh2, Arhgef40, Als2, Mindy1, Rtl3, Atp1b4, Fnbp1, Myo5a, Vsig10l, Or2h2, Nploc4, Lhx6, Inha, Hacd4,
Cdc14b, Pamr1, Tbc1d2, Sfxn2, Psip1, Impa2, Uso1, Ddr1, Cbx2, Ccn5, Plxna3, Ate1, Aopep, Lhfpl2, Ankle2, Mbnl1, Tox4, Lcp1, Nrbf2, Itgav, Iqce, Psma5, Slc7a6, Zfp750, Mrpl50, Clec14a,
Oser1, Asb11, Ptgir, Mid1ip1, Ormdl3, Per3, Klhl28, Slc30a4, Zyg11b, Deup1, Trim16, Myo1a, Tmem60, B3galt2, Spag9, Akap8, Atxn3, Mier1, Dact3, Slc50a1, Gsk3b, Cbx5, Mlip, Zfp346, Anapc7,
Pafah1b1, Ndst1, Slmap, Tspan13, Micall2, Ehd2, Aqp7, Pbx1, Pate1, Phaf1, Gsr, Shprh, Pwwp3b, Zbtb44, Rffl, Erbb3, Plcd1, Zfp706, Ttc9c, Asb8, Tmed4, Samd5, Wdr5, Ppp2ca, Nynrin,
Zkscan14, Wdr44, Mrpl47, Smad7, Six4, Rnf122, Fam167a, Stac, Ddr2, Emp1, Tlcd5, Bcl6b, Ppp1r3a, Fmnl3, Dnm1, Aacs, Tril, Myadml2, Akirin2, Abce1, Ubfd1, Sdf2, Bcl11b, Rassf1, Nfat5,
Rnd3, Ca8, Slc25a46, Foxn2, Arhgap18, Lnpep, Syt17, Myot, Fzd7, Pigf, Nppc, Rbm43, Mlxipl, Cfap20, Atf7ip, Rbbp4, Il16, Gfod1, Pdgfrb, Gtpbp3, Cdc42ep1, Pibf1, Cd93, SLX1A, Ebf2,
Plk2, Zfp516, Telo2, Ephx3, Lrrc55, Lix1, Kcnn4, Mrc2, Syt7, Insyn2b, Nab2, Gjc3, Kitl, Heyl, N4bp3, Ahnak2, Rab1a, Sarnp, Rnf181, Mettl8, Fem1b, Fchsd1, Gask1b, Nacad, Rpf2,
Scn3b, Tmem140, Ppargc1b, Nrp1, Sting1, Ankzf1, Emp2, Tmigd3, Bzw1, Fabp5, Tap1, Pcdhgc3, Parp9, Zscan29, Orai3, Yipf7, Gpr156, Psmc2, Limd2, P2ry13, Lrrn1, Cpeb4, Tbx18, Rcor3, Pik3ap1,
Chrnb1, Plaa, Dazap2, Mettl21a, Wapl, Nup88, Klhl41, Gins1, Itpkb, Arhgef2, Ccnd2, Rasgrf2, Ubxn4, Pgap6, Raph1, Lrrk2, Acp2, Tcta, Slc7a2, Nmt2, Cul1, Ppm1b, Ubl4a, Nos2, Ccdc117,
Gxylt2, Elmod2, Egf, Armh4, Rabif, Stard7, Pxmp2, Zwint, Tmem43, Pcdh17, Slc6a9, She, Krt222, Neurl3, Cdkal1, Slc1a7, Ccdc47, Wipi2, Pgpep1l, Adam19, Afdn, Zbtb4, Fktn, E2f2, Rgs4,
Stam, Tmod2, Kif5b, Lsmem1, Gtf2e1, Smim24, Pdpk1, Lgi4, Ccr2, Prepl, Dpysl2, Prune1, Rsbn1l, Slc12a2, Tnpo1, Hhex, Rnf145, Krt18, Tmem245, Tmed5, Nfatc4, Riok2, Tmem106b, Hrh2, Slc33a1,
Odad4, Habp2, Rusc1, Oaf, Pou2f1, Tab1, Fam53c, Mmrn2, L3mbtl3, Prkaa1, Irf1, Oard1, Inpp1, Rel, Ptch2, Jmjd4, Fam219a, Slc2a12, Tcaf1, Pik3c2b, Dixdc1, Txnrd1, Traf2, Grk2, Cecr2,
Rps6ka3, Anapc2, Gucy1b1, Cdc42ep3, Zfp12, Dennd2c, Sgcg, Ccng2, Hoxb6, Phc3, Cdon, Map3k3, Qprt, Nrp2, Kif1b, Timm9, Lmo7, Zfta, Fbxo22, Mapk8, Rab7b, Tollip, Frmd7, Clcn2, Rasgef1a,
Rpia, Top2b, Muc20, Usp20, Nr3c2, Ssbp1, Wdr13, Sox10, Bcl2l11, Swap70, Pax7, Dyrk2, Cdkn2d, Cyb561d1, Tmbim1, Parp16, Cep85, Dact1, Mrm1, Trappc13, Fxr1, Cipc, Lysmd4, Ecscr, Cetn3,
Foxs1, Fgf9, Rbm8a, Lima1, Lamtor3, Zmym2, C1qtnf2, Ensa, Unc119b, Ddah2, Ets1, Slc23a3, Clpx, Tek, Stard4, Arrdc4, Frmd8, Napb, Tmem127, Lgals12, Pfkfb3, Slc38a9, Rap1a, Serinc5, Fam8a1,
Tmem255b, Kdr, Slc12a6, Tnfrsf8, Btbd8, Atxn7l2, Pdcl, Insig1, Tlr6, Prmt1, Ehd4, Coprs, Gtf2ird2, Slc26a1, Pcgf5, Stard9, Siah2, Sertad4, Ano5, Entpd5, Anxa11, Mob1b, Ago1, Wdr6, Cacnb4,
Rfx7, Asap3, Hexim1, Tor2a, Dleu7, Mrgprf, Scamp1, Zfc3h1, Chfr, Clec7a, Ptafr, Pxylp1, Cygb, Zeb2, Dll1, Nrarp, Qpctl, Inhbb, Bdnf, ZNF597, Ank3, Baiap2l2, Cdk2, Pygo2, Arhgef6,
Htra3, Gosr2, Plet1, Sh3tc2, Atrx, Msr1, Dcun1d1, Cd300a, Hnrnpu, Lamp2, Bmpr1a, Mfng, Hsd17b4, Cdhr4, Has3, Pdpn, Nsun2, Pde4b, Edn3, Cr1l, Nxpe2, Tgfb2, Pole, Nr2c2, Arhgef12,
Fryl, Atp6v0e, Tcf15, Nipal4, Nhlrc2, B3galt1, Il6st, Gimap1, Psmc6, Fam120c, Tppp2, Sec14l5, Slc12a7, Rbl2, Tmem80, Snai3, 2900026A02Rik, Mocos, Pim1, Bahcc1, Hoxb2, Pof1b, Mknk1, Irf2bpl, Slc40a1,
Adh7, Veph1, Cdk7, Scarb2, Nav1, Nabp1, Egfl7, Slc9a7, C1qtnf7, Rnase13, Kidins220, Hey1, Ptar1, Cyld, Pcnx4, Anxa4, Unc5b, Phldb1, Wscd1, Cd274, Mbtd1, Ppme1, Slco3a1, Lyl1, Ptges3,
Gpr34, Trim65, Rnf139, Tmc6, Slc35g1, Nosip, Arhgap30, Mov10, Tspan15, Bcl2l2, Eda2r, Gprin3, Ptges, Rab3il1, Tbpl1, Btc, Spin4, Pole2, Micu3, Trp53, Timeless, Tmem253, Selp, Senp1, Bpnt1,
Dmrt2, Rtp3, Ccrl2, Rab3d, Derl2, Twsg1, Dipk2b, Mc5r, Ppfibp1, Tmem87a, Uba3, Tstd2, Erlin2, Slc35f5, Pax3, Mysm1, Dusp26, Mospd1, Impdh1, Cbx8, Ptpn6, Smad9, Frem2, Phf23, Adamts1,
Morc3, Snx11, Hsf2, Pfdn2, Zmat3, Ypel2, Brwd3, Zdhhc19, Shisa8, Spata1, Kif26a, Palm, Snx2, Krt8, Fn3krp, Pias3, Slc29a2, Klhl5, Gstt1, Map3k1, Sun1, Ankrd39, Wdr81, Arhgap19, Spred2,
Ypel5, Esco1, Zfp667, Bex2, Myocos, Hilpda, Tnfrsf19, Lyrm4, Zbtb37, Gucd1, Rims4, Msl3, Ccdc50, Ddi2, Acad10, Fzd2, Fubp1, Nup50, Arl14ep, Usp22, Macir, Dok4, Atp6v1a, Zfyve1, Tpd52l2,
Dtna, Sync, Wnt10b, Kpna6, Ints6l, Arnt, Lgals8, Prokr2, Tgif1, A1bg, Chst1, Arl6ip5, Zdhhc24, Meox1, Btnl2, Foxk1, Kcnj8, Trim8, S100a13, Zfp46, Herc4, Rnf6, Tax1bp1, Uba2, Tmx4,
Gnmt, Asxl1, Slc2a4, Or4p4, Hes1, Lrch3, Mta2, Hsf4, S100a16, Batf2, Zbtb25, Tmem41b, Sp1, F11r, Ccdc92, Ripply3, Hypk, Eml3, Gbe1, Sh3bp5l, Tnf, Fgfr4, Idnk, Sgms2, Endou,
Atg4a, Gorab, Tcirg1, Herpud2, Pik3r3, Eif4h, Lonp2, Celf1, Tceal7, Dync1li2, Sigirr, Egr3, Cbx6, Fancc, Adamts20, Duox2, Ncs1, Sgcd, Nxpe3, Itpripl2, Rbl1, Drg1, Cd28, Zbtb5, Psma1,
Clca2, Hspb1, Kctd7, Psmb9, Pdgfa, Pex19, Nfe2l2, Cds2, Lix1l, Zfp488, Smurf1, Cpsf6, Bcorl1, Cd247, Mtmr9, Tapt1, Sacm1l, Map10, Slc4a4, Ttl, Morn1, Dedd2, Lratd2, Slc66a2, Cul4b,
Slc17a7, Ccdc25, Elk3, Cxxc5, Kbtbd7, Lpar4, Cpne2, Ift122, Atg13, Mtcp1, Inpp4b, Spry2, Cxcl12, Tcaim, Ndnf, Agps, Dcaf17, Bckdha, Id3, Fem1c, Necap1, Gask1a, Ppp1r16b, Abcb1b, Sesn3,
Cfap61, Eeig1, Gprasp1, Arl4c, Nras, Srrm4, Prex1, Ss18l1, Dab2, Khdc4, Cacul1, Amot, Cnrip1, Grk5, Slco2b1, Cwf19l2, Lims1, Zscan21, Ctsc, Cd180, Rab40b, Ddx11, Ccl2, Insr, Dip2a,
Radil, Bhlhe41, Ccdc69, Lrrc25, Rap2b, Brat1, Gmfb, Tor1aip2, Glyr1, Icam1, Pcdh18, Mgat3, Glra3, Mllt10, Tnpo3, Nav3, Slc25a20, Manbal, Pigw, Usp33, Snapc1, Tmem170b, Prkar1a, Pcdh12, Klf3,
Nasp, Dach1, Ppp1r15a, Gimap8, Nmi, Josd1, Gemin5, Nudt22, Aggf1, TP63, Yap1, Mrpl9, Uprt, Klf5, Cast, Msl2, Cers4, Slc1a1, Plekhf2, Nr2e3, Il10rb

Down-regulated or lower (1055):
Epb41l4b Rin2 Siae Rab27a Adora2b Zfp36 Tes Lpin2 Tprn P2ry14 Rapgef5 Pi15 Plekhf1 Sema4c Bcl2l15 Cd84 Btbd3 Pla1a Tagap Zfyve21 Fgfr2 Fzd8 Pik3r6 Mstn Ca4
Chst3 Itgb5 Myc Arc Boc Thbs3 Tent5a Pptc7 Gpr180 Sorl1 Zswim9 Fsd2 Kcng3 Dnah3 Lrrc8b Ppp1r3c Cacna2d2 Frat1 Spsb1 Comp Adgrg2 Or52r1 Ndn Osbpl11 Plcl2 Actr3b
Frmd4b Asap1 Bmper Pcnt Slc7a5 Tspan14 Khsrp Atp8b3 Galm Rps6ka5 Sh3bp2 Errfi1 Ccdc62 Tpst2 Slc2a3 Dusp18 Cebpb Atp1a1 Srgap2 Clint1 Ip6k2 Ly6g5c Tgfbr3 Col25a1 Intu
Phlda1 Cradd Brme1 Prima1 Rhbdl3 Pdxk Flt1 Togaram2 Xrcc6 Slc6a1 Eml1 Efemp1 Mcf2l Sash3 Mideas Tmem192 Coro2b Ndrg1 Grb14 Faap100 Gpld1 Cpxm2 Notch4 Cd74 Wdr70
Fam161b Dst Cask Nacc2 Sox9 Cyth3 Ccdc88a Pde1a Trak1 Fyb2 Sec14l1 Scamp2 Sash1 Gdf10 Fggy Lrp6 Rassf2 Sh3bp4 Pgm1 Ddah1 Dnajb13 Adamts15 Cdhr3 Aebp1 Adamts14
Gmeb2 Cbl Slc41a2 Doc2b Kdm4a Slc25a22 Abhd16a Lyrm9 Hbegf Fam78b Ms4a4a Or51g1 Morn4 Cdh4 Plekhg1 Zxdc Ttc21b Ubxn10 Ubr2 Ptpn13 Dusp15 Itm2b Naalad2 Galr2 Chka
Cimap1d Phlpp1 Nfkbiz Tiam1 Csrnp1 Snrk Eif2ak4 Pdp2 Acot11 Prrg3 St8sia6 Ankrd24 Clec11a Ido1 Chpf Abhd2 Foxo1 Sipa1l2 Ercc1 Timp3 Mylk Nedd4l Sorcs1 Ppp1r12c Stk32c
Postn Cd27 Man2b1 Smim3 Wwc2 Grm7 Tns1 Axin2 Golm1 Map4k4 Apbb3 Avpr1a Exoc7 Stc2 Setbp1 Oxct1 Sox17 Pfkp Adamtsl4 Samhd1 Kank1 Syk S100pbp Kcnf1 Adamts12
Chchd6 CCL21 Pard3 Myh11 Tnik Plxna2 Dgkh Ripor2 Lmnb1 HLA-DMA Il15ra Niban1 Ddit4 Rfx1 Gpr35 Nwd1 Hivep2 Adamts2 Mtss2 Col20a1 Map3k15 Trim63 Urb1 Mical3 Serping1
Aff1 Tead4 Ercc5 Nfil3 Pi16 Piwil2 Fst Foxred2 Pde2a Per2 Sh3pxd2b Gper1 Wbp1l Prkch Sfrp2 Ppp1r13b Adarb1 Elmo2 Itpr3 Maco1 Nhsl1 Ace Agap2 Rbfox3 Fndc1
Gnptg Notch1 Ubxn7 Zfp703 Gpr18 Tcim Slc10a6 Abhd15 Kif16b Havcr2 Ptgs1 Gfra1 Dagla Mtr Sh3kbp1 Scn2b Tmem100 Bmp6 Rubcnl Phf24 Slc41a1 B4galnt4 Ncf1 Lynx1 Rmi2
Pgm5 Mr1 Trim2 Mertk Rmc1 Cd33 Ucp2 Dip2b Irf2bp2 Kcnk6 Akap13 Smox Lsm11 Myo1h Kcnt1 Cnn3 Kcnj12 Ncapg2 Ccn2 Ncoa5 Rin3 Glul Ctdspl Cacna2d4 Trpv4
Lrg1 Frmd4a Dkk3 Kbtbd13 Fth1 Nptx1 Zfand4 Gna14 Tinagl1 Epb41 Pard6b Crispld2 Gramd1b Rtl6 Foxn3 Ptk2b Pja1 Gnrhr Elmo1 Jade2 Slc4a10 Cd244a Sec24d Pappa Pag1 Ddost
Pde7a Ephb1 Greb1l Atp9b KIAA0040 Tcf7 Klf13 Ncoa3 Prcp Ldlr Tns2 Arhgap25 Neto2 Actn1 Stim2 Col3a1 Mafk Cep290 Rnase10 Kcnab1 Mpg Arsb Chrd Serpinf1 Armc2
Scn7a Ttc21a Hecw2 Man2b2 Fscn2 Pygm Tmem252 Ica1 Enox2 Cacna1s Slc5a12 Sbf1 Brwd1 Kcnip3 Ism1 Mtss1 Antxr1 Mn1 Gli3 Xrra1 Slc31a2 Apold1 Usp6nl Crtap Wipf3
Galnt10 Vwa3a Stc1 Med26 Erln Btla Tgm2 Trp53inp1 Thrsp Foxo3 Ankrd44 Tacc1 Arl4d Shmt1 Ush1c Rasal2 Sphkap Ralgps1 Spidr Zfp185 Ppp4r1 Rhob Npy1r Gng7 Stard5
Chn2 P3h3 Irak3 Mki67 Hrh1 Gin1 Dhrs13 Ackr3 Arhgap27 Fam120a Gpr17 Gfra4 Sox4 Acer2 Pkp4 Peli2 Rnf169 Il7r Map4k3 Hoga1 Paxip1 Eml4 Farp1 Prickle3 Ggt7
Bcat1 Srcin1 Cnksr3 Maff Akap6 B4galt1 Dop1b Saxo6 Lyve1 Myzap Cdkn1c Runx2 Clstn1 Hapln1 Macroh2a1 Ptgfrn Tent5b Mtmr10 Dio2 Aqp11 Lancl3 Fam107a Znfx1 Slc2a1 Pid1
Rhobtb1 Trib1 Slc4a2 Arhgef26 Sema6b Dnph1 Kcnh1 Sgsm2 Galnt16 Fgfbp1 Flvcr2 Cux2 Unkl Chst15 Atosa Mfap3l Peli1 Egflam Rest Carmil1 Sec61b Dusp14 Stab2 Gng2 Slc13a3
Niban2 Gdap1 Atmin Myof Dhx8 Galnt6 Bcl2l1 Nid1 Tamalin Sytl1 Cyb561 Arhgap26 Phf7 Plpp6 Col11a2 Gprc5a Sra1 Lrrc8c Lingo3 Tmem135 Omd Ahnak Colec12 Net1 Slc39a14
Snrpf Htra1 Itpripl1 Xylt1 Bbs2 Selenop Adam11 Adcy5 Tnfrsf21 Sox13 Slc16a9 Rgs12 Rnf125 Rapgef2 Klhl2 Pdlim4 Jmjd1c Gns Txndc5 Prr33 Cyria Ppm1l Pex10 Sh2b3 Ldlrad4
Ccbe1 Cfap100 Cuedc1 Ppip5k2 Slc25a25 Ucn Septin9 Ablim1 Kcnq1 Pak1 Myo7a Garre1 Klf2 Tanc1 Adgrg6 Adamtsl2 ZNF623 Pnkd Ndrg3 HLA-DQA1 Mmp27 Tcf23 Tdrkh Mgat4a Racgap1
Mast2 Fbh1 Inf2 Irs2 Tiam2 Neurl1a Nav2 Olfml3 Jaml SPATA31F1 B2m Alkal2 Fbln7 Kmt2c Slc9a1 Mdn1 Ghrl Tmie Helz2 Slc6a4 Synj2 Nt5e Map7d2 Smim5 Snrpn
Ccl19 Irf4 Hectd4 Bmp1 Eml6 Adgrg1 Bmp8a Gadd45g Klf15 Chd7 Mtnr1b Slc7a8 Ntmt2 Hsd17b7 Gpr31 Cdh11 Tppp Ier5 Esam Mrtfb Entrep1 Dab2ip Il1rl1 Nos1 Adcy1
Ccdc134 Lvrn Cadm3 Baiap2 Thsd7a Hopx Il6ra Alpk2 Tecpr2 Lnx1 Asb15 Gcnt1 Mest Grb10 Mast3 Enc1 Pitrm1 Whrn Slc35e4 Abhd6 Arhgef3 Tnrc18 Reln Abtb2 Islr2
Ggt5 Sfpq Gas6 Gatm Vipr2 Ccdc141 Ulk1 Acvrl1 Zc3h10 Pkdrej Cdk5rap2 Chd6 Gpc3 Fam117b Col12a1 Midn Fmnl2 Fndc3b Polk Tmem185a Lmtk2 Agfg2 Dennd3 Adap2 Shc2
Amotl1 Adgrl3 Psen2 Greb1 Cnga3 Musk Grem2 Cobl Ica1l Arrdc3 Rbm47 Ablim3 Nmb Castor1 Plcg1 Rsad1 Itpr2 Heph Pank4 Npc1 Hipk1 Gpr146 Pilra Scara5 Fnip2
Qsox1 Rufy4 Matn2 Slc15a1 Ctnnd1 Fosl2 Ccl17 Aldh1l1 Depp1 Proser2 Zfhx3 Bltp2 St8sia5 St6galnac2 Piezo1 Clvs1 Invs Sbf2 Gfi1b Ppp1r13l Angpt4 Tspan5 Ifngr2 Kcna5 Uvrag
Gm2a Retreg1 Gpr157 Dcbld2 Itga8 Igfals Cmtm8 Nkain1 Sox6 Tob2 Nrip1 Lrtm1 Cnst Tsc22d3 KIAA2012 Actc1 Erich3 Pkp2 Ankrd9 Sptan1 Per1 Dgka Irak2 Mtus1 Sla
Ccna2 Papss2 Ppard Sh2d3c Tiparp Fgfr3 Ogdhl Usp54 Sult1a1 Ptpn11 Tubb2a Ms4a8a Rorb Tpbgl Card6 Tirap Dpep1 Hacd2 Chdh Agbl1 Ezr Frat2 Lims2 Xrcc5 Ca3
Igdcc3 Pttg1ip Pdgfc Dglucy Pld5 Plcb4 Npnt Calm1 Actb Il1r2 Loxl3 Ccdc57 Pfkfb4 Susd1 Egfr Fry Wasf2 Gltp Gck Map4k2 Rasgef1b Il1rl2 Ajap1 Myrip Col9a1 Ccsap
Ccnb2 Igfbp4 Gadl1 Prom1 Wdr91 Kcnd3 Lgals3bp Ston1 Plod2 St3gal1 Sorcs2 Bco1 Ucp3 Efcab6 Socs2 Bbof1 Slc4a8 Spire1 Dpf1 Smad3 S1pr1 Jcad Spata6 Enpp2 Abcc4
Nckipsd Nfkbia Kbtbd11 Serpine1 Slc30a2 Mymk Nr4a1 Arhgap39 Ifitm10 Ramp2 Rcn3 Zwilch Trim67 Mcc Zdhhc23 Ppara Adm Cmtm1 Igfbp5 KIAA1549L Osbpl6 Fn1 Sh3pxd2a Cdk17 Ca1
Cpped1 Wdr11 Orai2 Ctsh Thy1 Dhcr7 Ror1 Igfn1 Mrap Col5a2 Col13a1 Sorbs3 Eva1c Icosl Dcun1d3 Gramd2a Edn1 Apol6 Kcnb1 Coro2a Syt3 Layn Fhip2a Map2k6 Prr5
Klrg2 F7 Spon1 Syde2 Folr2 Cobll1 Pcsk5 Slc25a30 Ell2 Il4ra Wee1 Kank3 Pld1 Lrch1 Ptpn22 Ank2 Map3k6 Sik1 Dhrs3 Myh4 Grk3 Itpk1 Adamts9 Bnip5 Zbtb16
Col14a1 Tmem106c Kyat1 Nhsl2 Fzd9 Nucb2 Sil1 Ccnjl Ly6g6d A4galt Cdc45 Aqr Mocs1 Pclo Cacng7 Itpr1 Plin4 Dse Gdpd5 Chn1 Il11ra1 Tle4 Pcp4l1 Cachd1 Pim3
Adi1 Enho Snph Rpgrip1 Slc29a1 Lrig1 Rhobtb2 Ptpru Hif3a Islr Slc28a1 B4galt4 Tlr7 Fzd5 Zfat Setdb2 Lrfn5 Piga Fbln5 Susd2 Ampd3 Slc52a3 Dpp6 Vav3 Tcf7l1
Cttnbp2nl Pinx1 Sulf1 Rbp7 Vwf Sdc4 Smco1 Slc25a33 Mxd4 Septin3 Smim1 Sgk1 Fkbp5 Ly6g6f Clip4 Sphk1 Ang Slc9a3 Vav1 Sh2d4b Lrp5 Stxbp4 Lox Sptbn1 Kcnn2
Dgat2l6 Syt8 Sesn1 Lrrc58 Fez2 Mafb Lipg Smcr8 Tead1 Mctp2 Ptpn1 Otub2 Tmem123 Ctnnbip1 Il1r1 Mfsd2a Fkbp9 Gcnt2 Tfcp2l1 Slc43a3 Fam171a1 Acvr1b Rnf144b Lrrtm3 Phrf1
Ptprm Gabrg2 Plekhd1 Xpr1 S100a10 Spata31f3 Iqgap2 Rasgrp2 Actn3 Stk32a Camsap2 Ifngr1 Kcnab3 Prkcd Slc41a3 Adprs Cthrc1 Kif3c Il17re Pmaip1 Abi3bp Zbtb21 Cebpd Ank Gldc
Cyth1 Cytip Rgs2 Pawr Rhoj Ptprj Trim26 Pgm3 Chst2 Supt6 Brinp2 Tbl1xr1 Prkd2 Cntfr Pde7b Calml3 Ttpal Esr1 Ppp2r2d Ggta1 Hr Lipa Mybpc2 Slc10a7 Pcsk6 Sbk3
Plce1 Dclre1b Samd10 Fam163b Gria3 Gpihbp1 Lrrc4 Pla2g7 Pla2g4e Lpin3 Dennd4a Dok7 Gsto1 Rapgef4 Hdac4 Gabra3 Dapk1 Zfp592 Egr2 Man2a1 Dnajc25 Pcyt1b Fbxo7 Rtl5 Pcdh20
Dock9
